Organism: Homo sapiens
Source: CM4AI KOLF21J CRISPRi Gene Perturbation Atlas, Harmonizome

Up-regulated genes (273):
ABCD2, ABCG1, ACKR5, ADAM18, ADAM21, ADCY4, ADGRA1, AKAIN1, ALPG, ALX4, ANGPT4, ANKRD62, ANKS4B, AOC1, AP1M1, APOL1, ARR3, ASCC3, ATP10B, BAHCC1, BTBD19, BTD, BTLA, C1orf87, C1QL3,
C22orf42, C3, C9orf152, CACNG1, CACNG3, CAMLG, CD101, CD22, CD3G, CD79A, CDH17, CFAP99, CHRNA10, CHRNA2, CIDEA, CIST1, CLDN34, CLEC18C, CLEC4C, CLEC5A, COA5, COLEC10, CORO6, CPHXL, CPN2,
CSNK2A3, CYTH1, DBH, DCAF4L1, DDIAS, DLX4, DMRT3, DNAH1, DNAJC22, DSC3, DSE, DTX2, DUSP26, EBF3, EHF, ENTPD8, EPSTI1, ERG28, ERO1A, ETFB, FAM151A, FAM216B, FBXO15, FGF22, FGL1,
FNDC1, FNDC9, FOXC2, FZD1, GABRA2, GARIN1A, GBP4, GBX1, GCM1, GFPT1, GHDC, GIP, GJB1, GLYAT, GOLGA2, GOLGA6C, GOLGA8R, GPR20, GREM1, HBS1L, HCN2, HCRT, HMSD, HPCAL4, HTR4,
ICAM4, IL1A, INPP1, INTS3, IRAK4, IRX4, ITGB1, ITPKA, IZUMO4, KCNE4, KCNJ9, KCNK10, KCNK12, KLC4, KRT17, KRTAP13-4, LCN2, LECT2, LIMS1, LRRC66, LTBP1, LYG1, LYPD5, MAB21L2, MANBAL,
MBNL2, MBOAT4, MEAK7, MEP1A, MFSD2A, MINAR1, MINDY4B, MMP10, MPZL3, MROH5, MRPS35, MSANTD1, MSX2, MTCH1, MYBPHL, MYOCOS, NAT2, NDP, NFIX, NMUR2, NNMT, NOD2, NR1H4, OCM, ODAD1,
ODAPH, ODF4, OR14A16, OR1L8, OR2A5, OR2F1, OR52E4, OR56A1, OSGIN1, P2RY6, P4HA2, PAFAH1B1, PCDHA13, PCDHB1, PCDHGA2, PCNX4, PDE6G, PECAM1, PEX12, PHKG2, PIP, PLAUR, PLCD4, POTEM, PPP1R3A,
PRICKLE4, PRKAA2, PRR18, PRR4, PRSS57, PTK2B, PTPN20, PURG, PXDC1, PYDC1, RAB14, RADX, RANBP3L, RARS2, RASSF9, RFPL3, RGPD5, RHAG, RHCG, RHOJ, RIIAD1, RNASE6, RNF227, RXFP1, S100A16,
SCRT2, SDR16C5, SECISBP2L, SEL1L2, SEMA5B, SETSIP, SFTPB, SH3TC1, SIX2, SLC26A9, SLC2A7, SLC52A1, SLC7A4, SLC7A9, SLFN11, SMAD7, SMCO3, SOSTDC1, SPATA31G1, SPATA9, SPEG, SPEM2, ST6GALNAC2, STARD5, STEAP4,
STMN4, STX11, SULT6B1, SYTL4, SZRD1, TAF9B, TBX10, TC2N, TCEAL7, TEKTL1, TENT5D, TFAP2A, THRSP, TLDC2, TLR4, TMA7B, TMEM121, TMEM170A, TMEM229A, TMEM238L, TMEM38A, TNFRSF19, TPPP2, TRMT10A, TRPM8,
TSC22D3, TSPAN31, TTC13, UBAP1, UPF3B, UPK1B, UTS2, VAMP3, VDAC3, VIT, VPS29, WDR70, WEE2, XKR4, XPC, ZFP69, ZMYND11, ZNF530, ZNF594, ZNF843, ZNG1F, ZSCAN1, ZSCAN9

Silenced gene: RNF181
